# Developing Postnatal Crypts Villi GSE109054 1

Organism: Mus musculus
Source: Enrichr library RNAseq Automatic GEO Signatures Mouse
Set type: genes differentially expressed between conditions of a GEO RNA-seq study

Up-regulated or higher (250):
Acsm3, Actl6a, Adpgk, Alg8, Ankle1, Anln, Anp32e, Arhgap19, Arhgef39, Asf1b, Asns, Aspm, Atic, Rad54l, Aunip, Aurkb, Bard1, BC055324, Bckdhb, Bend3, Birc5, Brca1, Bub1b, Bub3, Bzw2,
C1qbp, Ccna2, Ccnb1, Ccnb2, Ccne1, Cct2, Cct3, Cd59b, Cdc25c, Cdc45, Cdc6, Cdca2, Cdca4, Cdca5, Cdca7, Cdca7l, Cdca8, Cdk1, Cdk2, Cdkn3, Cenpa, Cenpf, Cenph, Cenpn, Cenpu,
Cep72, Cep78, Cers5, Ckap2, Ckap2l, Cks1b, Clspn, Cmss1, Cnr1, Ctps1, Cwf19l1, Cyb5r1, Dctd, Ddx18, Depdc1b, Dlgap5, Dnaaf2, Dnajc9, Dsn1, Dtymk, Dut, E2f7, Efcab11, Ell3, Elp1,
Ercc6l, Esrp1, Exo1, Exosc8, Fam234b, Fam72a, Fancd2, Fanci, G3bp1, Gar1, Gemin6, Get1, Gins1, Gins3, Gmnn, Grb10, Haus1, Heatr1, Heatr3, Hmgn2, Hmmr, Hnrnpab, Hopx, Hspa14, Ilf2,
Ints10, Ipo5, Ipo9, Isy1, Kansl2, Kcne3, Kcnk1, Kif11, Kif14, Kif20a, Kif23, Kif24, Kif2c, Kif4, Knstrn, Kntc1, Kpnb1, Kti12, Lmnb1, Lrp8, Map3k20, Mboat1, Mcm10, Mcm4, Mcm6,
Mcph1, Mdc1, Melk, Mis18a, Mki67, Mnd1, Mpzl1, Msh2, Mtbp, Mtfr2, Mthfd1l, Ncaph, Ndc1, Ndc80, Nde1, Nek2, Noa1, Nop14, Nop56, Nsun2, Nuf2, Nup107, Nup133, Nup205, Nup37,
Nup43, Nup85, Nup93, Nusap1, Orc1, Pa2g4, Paics, Palb2, Parpbp, Pask, Paxip1, Pbk, Pcca, Pfas, Pfkfb1, Pif1, Poc1b, Pold3, Pole, Pole2, Polq, Prc1, Prim1, Prim2, Prpf4,
Prr11, Psat1, Psmg2, Ptma, Pum3, Pus7, Pwp1, Qsox2, Racgap1, Rad18, Rad51ap1, Rad51b, Ran, Ranbp1, Rbmxl1, Rfc3, Rpa1, Rprd1b, Rrm1, Rrm2, Rrp15, Rrs1, Sack1d, Sae1, Saxo6,
Septin6, Sf3a3, Sf3b3, Shmt1, Shq1, Ska1, Ska3, Slc7a1, Smc1a, Smn1, Spag5, Spdl1, Srl, Stil, Stmn1, Suv39h1, Tacc3, Thyn1, Tiam1, Ticrr, Top2a, Tpx2, Traip, Trip13, Ttk,
Ttc27, Ttf2, Ttl, Tube1, Tyms, Uba2, Ube2t, Ube3d, Uhrf1, Umps, Usp49, Utp25, Utp4, Vangl2, Vrk1, Wdhd1, Wdr5, Xndc1, Xpo5, Rad51, Xrcc6, Ybx3, Zfp473, Zmynd19, Zwilch

Down-regulated or lower (250):
Plbd1, Tmem139, Tbc1d1, Ces1c, Btnl7-ps, Krt20, Ctns, Slc36a1, Slc18a1, Nsun4, Tph1, 6030445D17Rik, Hcar1, Gm9765, Qng1, Ankrd40cl, Oas2, Sowahb, Hsf2bp, P4hb, Ptgdr, Acad11, Gns, Lbh, Gpr17,
Lats2, Gdf9, Cngb1, Pdzk1, Zdhhc19, Ffar2, Slc11a2, Maf, Trp53inp2, Acot3, Npy1r, Washc2, Cldn19, St3gal5, Slc25a44, Lrrc75a, Nr1h4, Nat8, Fam161a, Dpysl3, Anxa13, Cpb2, Albfm1, Igsf3, Mcoln1,
Itpr2, Slc43a2, Mylk, Dusp3, Kazn, Stat2, 1600014C10Rik, Smim14, Gch1, Ablim1, Renbp, Tbcel, Ryr1, Disp2, Atp6v0a1, Gramd1b, Ube2l6, Slc16a6, Tmem106a, Slc5a9, Liph, Syn2, Slc13a4, Ret, Shpk,
Acox3, Mall, Ctdspl, Gm5475, Bcas1, Slc49a4, Diras2, Cdkn2b, Tmem140, Aldob, Mfsd11, Cxxc5, Cbln3, Pcyt1a, Pheta2, Chka, Syt12, Spns2, Mapre3, Xpnpep2, Spp2, Spsb1, Itln1, Vsir, Sema6a,
Ccl24, Dnaja4, Ldb3, Slc6a3, Pck1, Gpr137b, Ralgps1, Sec16b, Slc51b, Cmtm8, Atp11a, Stat3, Gjc3, Cnnm2, Wwc2, Adipor2, Ganc, Tbx3, Ahnak, Scnn1a, Pxmp4, P2rx4, Ces1b, Atp6v1e1, Fam78a,
Chst4, Ephx2, 1810010H24Rik, Slc23a1, Lmx1a, Stk32b, Tdrp, Gpr107, Slc7a15, Gdpd2, Lmo2, Fbp1, Paqr9, Rbpms2, Slc17a4, Pdzd2, Leap2, Synpo, Clca1, Muc13, Dst, Cubn, Acox1, Pbld2, Lct,
Fut2, Mxd1, Slc7a9, Eepd1, BC026585, Abcg5, BC025446, Irak2, Zdhhc9, Megf11, Cdhr5, Slc5a1, Rmdn3, Dio1, Clcn6, Dab2, Hacl1, Mafb, Fhl1, Sec14l2, Bglap3, Npas2, Lama3, Slc3a1, Gm2011,
Syne1, Ccdc162, Slc9d1, Mpp1, Plin3, Sgpl1, Lamp1, Smcp, Creb3l2, Ceacam20, Klb, Plpp5, Irf7, Slc17a5, Mro, Arsg, Spats2l, Gcg, Ank3, Trim63, Padi3, Zg16, Gnpda1, Osbpl6, Litaf,
Agr2, Rhobtb1, Pxdc1, Ntf5, Optn, Nckap5, Hsd3b3, Castor2, Rorc, Rcan1, Smap2, Aqp7, C8b, Abcg8, Nol4l, 2010010A06Rik, Prr15, Ifit1, Hes2, Trim15, Proz, Bin2, Themis3, Nyx, Slc15a1,
Cwh43, Hgd, Perm1, Ctcfl, Nts, Mertk, Ext1, Tdrd6, Slco2a1, Reg4, Fam114a1, Tlcd2, Lrrc10b, Bco2, Ralb, Muc2, Prr5l, Gna14, Cln8, Dcst1, Slc6a8, Slc30a2, Angptl2, Rgl1, Mob3c

Study: GSE109054
